Organism: Mus musculus
Source: Enrichr library SysMyo Muscle Gene Sets
Set type: genes differentially expressed in disease samples or models against controls
Resource: http://sys-myo.rhcloud.com/

Down-regulated or lower (118):
- Cmbl (carboxymethylenebutenolidase homolog)
- Anapc5 (anaphase-promoting complex subunit 5)
- Tbc1d19 (TBC1 domain family, member 19)
- Ddit4l (DNA-damage-inducible transcript 4-like)
- Selenow (selenoprotein W)
- Mlf2 (myeloid leukemia factor 2)
- Enox2 (ecto-NOX disulfide-thiol exchanger 2)
- Mss51 (MSS51 mitochondrial translational activator)
- Homer1 (homer scaffolding protein 1)
- Zfp467 (zinc finger protein 467)
- Prkab2 (protein kinase, AMP-activated, beta 2 non-catalytic subunit)
- Ube2d1 (ubiquitin-conjugating enzyme E2D 1)
- Ccn3 (cellular communication network factor 3)
- Mrc1 (mannose receptor, C type 1)
- Vac14 (Vac14 homolog (S. cerevisiae))
- Sh3bgr (SH3-binding domain glutamic acid-rich protein)
- 1700001O22Rik (RIKEN cDNA 1700001O22 gene)
- Aimp2 (aminoacyl tRNA synthetase complex-interacting multifunctional protein 2)
- Dipk1a (divergent protein kinase domain 1A)
- Spns2 (SPNS lysolipid transporter 2, sphingosine-1-phosphate)
- Cbfb (core binding factor beta)
- Mmd (monocyte to macrophage differentiation-associated)
- Calm1 (calmodulin 1)
- Calm3 (calmodulin 3)
- Xtbd1 (XRN2 binding domain containing 1)
- Sar1b (secretion associated Ras related GTPase 1B)
- Jak2 (Janus kinase 2)
- Htra1 (HtrA serine peptidase 1)
- Gpd2 (glycerol phosphate dehydrogenase 2, mitochondrial)
- Psmc3ip (proteasome (prosome, macropain) 26S subunit, ATPase 3, interacting protein)
- Myoz1 (myozenin 1)
- Smyd2 (SET and MYND domain containing 2)
- Scara3 (scavenger receptor class A, member 3)
- Tppp (tubulin polymerization promoting protein)
- Rnf126 (ring finger protein 126)
- Gdap1 (ganglioside-induced differentiation-associated-protein 1)
- Snx3 (sorting nexin 3)
- Pla2g7 (phospholipase A2, group VII (platelet-activating factor acetylhydrolase, plasma))
- RP23-370A2.7
- Drap1 (DR1 associated protein 1)
- Rab2a (RAB2A, member RAS oncogene family)
- Alg3 (ALG3 alpha-1,3- mannosyltransferase)
- Npc1 (NPC intracellular cholesterol transporter 1)
- Thap12 (THAP domain containing 12)
- Trappc2b (trafficking protein particle complex 2B)
- Stab2 (stabilin 2)
- Ntmt2 (N-terminal Xaa-Pro-Lys N-methyltransferase 2)
- Gm11451 (predicted gene 11451)
- Capza2 (capping actin protein of muscle Z-line subunit alpha 2)
- Bccip (BRCA2 and CDKN1A interacting protein)
- Stim2 (stromal interaction molecule 2)
- 4930453N24Rik (RIKEN cDNA 4930453N24 gene)
- Cdk19 (cyclin dependent kinase 19)
- Cystm1 (cysteine-rich transmembrane module containing 1)
- Plaat1 (phospholipase A and acyltransferase 1)
- BC023829
- Gstm1 (glutathione S-transferase, mu 1)
- Pfn2 (profilin 2)
- Gm43672
- Sms (spermine synthase)
- Myh4 (myosin, heavy polypeptide 4, skeletal muscle)
- Satb1 (special AT-rich sequence binding protein 1)
- Grem2 (gremlin 2, DAN family BMP antagonist)
- 2410004B18Rik (RIKEN cDNA 2410004B18 gene)
- Sub1 (SUB1 homolog, transcriptional regulator)
- Slc2a3 (solute carrier family 2 (facilitated glucose transporter), member 3)
- Igf1 (insulin-like growth factor 1)
- Asb5 (ankyrin repeat and SOCs box-containing 5)
- Cib2 (calcium and integrin binding family member 2)
- Pitpna (phosphatidylinositol transfer protein, alpha)
- Pds5b (PDS5 cohesin associated factor B)
- Slc16a3 (solute carrier family 16 (monocarboxylic acid transporters), member 3)
- Il12a (interleukin 12a)
- Slc38a4 (solute carrier family 38, member 4)
- Gadl1 (glutamate decarboxylase-like 1)
- Macir (macrophage immunometabolism regulator)
- Golm1 (golgi membrane protein 1)
- Smox (spermine oxidase)
- Laptm4b (lysosomal-associated protein transmembrane 4B)
- Itpr1 (inositol 1,4,5-trisphosphate receptor 1)
- Efemp1 (epidermal growth factor-containing fibulin-like extracellular matrix protein 1)
- Fmnl2 (formin-like 2)
- Slc41a3 (solute carrier family 41, member 3)
- Srebf1 (sterol regulatory element binding transcription factor 1)
- Msrb3 (methionine sulfoxide reductase B3)
- Me1 (malic enzyme 1, NADP(+)-dependent, cytosolic)
- Ppp1r1a (protein phosphatase 1, regulatory inhibitor subunit 1A)
- Gpt2 (glutamic pyruvate transaminase (alanine aminotransferase) 2)
- Rasd2 (RASD family, member 2)
- Aamdc (adipogenesis associated Mth938 domain containing)
- Acsl3 (acyl-CoA synthetase long-chain family member 3)
- Golph3 (golgi phosphoprotein 3)
- Acyp1 (acylphosphatase 1)
- Vapa (vesicle-associated membrane protein, associated protein A)
- Dpy30 (dpy-30, histone methyltransferase complex regulatory subunit)
- Tab2 (TGF-beta activated kinase 1/MAP3K7 binding protein 2)
- Park7 (Parkinson disease (autosomal recessive, early onset) 7)
- Hacd1 (3-hydroxyacyl-CoA dehydratase 1)
- Pde4b (phosphodiesterase 4B, cAMP specific)
- Mrln (myoregulin)
- Rora (RAR-related orphan receptor alpha)
- Rxrg (retinoid X receptor gamma)
- Ccl25 (C-C motif chemokine ligand 25)
- Gstm5 (glutathione S-transferase, mu 5)
- Eef1akmt1 (EEF1A alpha lysine methyltransferase 1)
- Rab28 (RAB28, member RAS oncogene family)
- Tmod4 (tropomodulin 4)
- Malsu1 (mitochondrial assembly of ribosomal large subunit 1)
- Cited4 (Cbp/p300-interacting transactivator, with Glu/Asp-rich carboxy-terminal domain, 4)
- Gpcpd1 (glycerophosphocholine phosphodiesterase 1)
- Aurka (aurora kinase A)
- Hikeshi (heat shock protein nuclear import factor)
- Kcnab1 (potassium voltage-gated channel, shaker-related subfamily, beta member 1)
- Phkb (phosphorylase kinase beta)
- Qser1 (glutamine and serine rich 1)
- Vps72 (vacuolar protein sorting 72)
- Bpgm (2,3-bisphosphoglycerate mutase)
- Lsp1 (lymphocyte specific 1)

Gene set: MGS1378 Murine male gastroc mini muscle mouse HRmini v WT GSE41910
Study: GSE41910
